Organism: Mus musculus
Source: Enrichr library RNAseq Automatic GEO Signatures Mouse
Set type: genes differentially expressed between conditions of a GEO RNA-seq study

Up-regulated or higher (250):
Aire Ptchd1 Cdk11b Gsta4 Gm6206 Mon1a Dsg3 Upp2 Acta1 Zfp248 Gm12070 Pdhx Cilp Parp14 Mtrnr2l7 Srp68 Bspry Zfp300 Pde10a Pisd Ptp4a1 Fstl4 Prmt6 Sp110-ps1 Mpzl3
Gm13331 Nudt9 Cfap91 mt-Nd4 Slc14a1 BC029722 Rsad2 Psmd8 mt-Nd5 H2-K1 Gm14293 Gnpda1 Cyth4 Helb Iigp1 Naip5 Tgoln1 Six1 Edil3 Cyb5b Tbce Zfp935 Cox8b Col16a1 Zfp46
Gm9978 Gvin1 Gm21156 Lmo1 Idh1 Iigp1c Rsph10b Arid3b Gm31520 Nlrc5 H2-Q4 Pou6f2 Csprs Anxa9 Rpl10-ps6 Cfap47 Gm11992 Pla1a Togaram1 Hmgn3 Naca Comt Nfe2l3 Naxe Asxl2
Cyp27a1 Ttc21b Prune2 Gpcpd1 Gm5970 Patj Cep76 Gvin-ps2 Rab43 Zbed6 Zfp982 Rdh16 Ptrh2 Thop1 Ttc39b H2-Q5 Clec7a Gstz1 Fbxw17 F830016B08Rik Serpina3g Rrp12 H2-D1 Mocs3 Gbp3
Capn6 Triml2 Gm3739 Mpeg1 Cep120 Irgm2 Gm4202 Lpar6 Tpst1 Edem2 Cp Socs4 Gm14419 Slc38a9 Pex12 C4b Tbata Rab9 Gm4459 AC149090.1 Ift57 Soat2 Oser1 Ccdc170 Cyp2b10
Myl1 H2-T22 Cfap52 Timm8a1 Zfp174 Mylk4 Mrpl57 Hapln3 Gbp4 Cd274 Hdgfl3 Akr1c13 Arhgap9 Ubc Gbp7 Angpt1 Gm14416 BC089491 Atn1 Trim30a Gbp6 Fah Gm17228 BC023105 Eif1
Bag6 Cadm3 Calb1 Fbxo32 Retreg1 Ttc12 Agbl5 Ccn1 Ctsl Igtp Rpl37rt Ndufa3 Dach1 Cfh Vmn1r65 Nop16 Cd247 Dgcr6 Chchd3 Hycc1 Ints4 Eif4a-ps4 Tap1 Gm14305 Bdh1
Pank1 Gm28465 mt-Cytb Stat4 Ddx52 Slc24a5 Gm16867 Gm12757 Zfp981 Cnpy2 Slc25a31 Vcf2 H2-Q6 H2-Q7 Tmem243 Gm17195 Tfec Gm27029 Ddx18 Hyal1 Neil2 Arf4 Ccdc66 Gbp9 Msrb1
Scd3 Rrh Ifit3 Stkld1 Gm44289 Gbp10 Gm20708 Trim14 Epb41l5 Gm43802 Entrep1 Ppwd1 Slc39a2 Gbp2 Gskip Sat2 Neb Wnk4 Akr1c14 Gm28539 Il21r GM9747 B2m Pak1 Arpp19
Ssu72 Aox1 Esrp2 Tgtp1 Ndufaf7 Skap2 Cib3 Acadl Otulinl Gemin4 Gm2619 Cd48 Mrps30 Sp140l2 Unkl A330044P14RIK Pagr1a Aimp1 Nxt1 Exoc6 Gm10250 Snai3 Irgm1 Gsta1 Lap3

Down-regulated or lower (250):
4930519G04Rik, 6820431F20Rik, Acad12, Acadsb, Adgrl1, Aldh1l2, Amigo1, Ano4, Antxr2, Anxa11, Ap5b1, Ap5s1, Aplp2, Apobec2, Arfip1, Arsj, Asap3, Atad2b, Atp2a2, Atp5f1a, Atp6ap1, BC034090, Bola3, Cacna1a, Cacna2d1,
Caln1, Camk2a, Canx, Capns1, CCL21C, Cd164, Cd209g, Cd99l2, Cdadc1, Cdh13, Chn1, Chpt1, Cib2, Cmya5, Cnppd1, Cntn2, Coq2, Cpe, Cpne1, Cryz, Csde1, Scp2, Ctnna3, Ctsb, Cyp4x1,
D17H6S53E, Ddo, Ddx4, Derl1, Dlg4, Dnajb5, Dok2, Dot1l, Dpcd, Dpp8, Drd1, Duox2, Dusp8, Echs1, Emc10, Entpd4, Entpd4b, Fam81a, Fbn2, Fcgbp, Fech, Fgfr1op2, Fkbp9, Foxp3, Fsd2,
Gatd3a, Gcsh, Gga3, Ggcx, Ghitm, Glrx, Gm10221, GM10800, Gm13204, Gm13301, Gm13835, Gm14267, Gm14584, Gm14613, Gm17956, Gm20431, Gm21451, GM21738, Gm21778, Gm26956, GM42742, Gm45140, Gm6565, Gm6863, Gm7902,
Gm8369, Gm8428, Gm8668, Gm9797, Gnas, Gp9, Gstm7, H2bc24, Hadhb, Hey2, Hgsnat, Hipk2, Hoxa3, Hspa1a, Ildr1, Iscu, Itgb1, Itgb4, Jmjd6, Katnal1, Kdm1a, Kif1c, Kifc5b, Klf4, Klf8,
Lamb2, Lamp1, Laptm4a, Lnx2, Lonrf2, Ltbr, Luc7l3, Magi3, Magoh, Man2a2, Maob, Map3k8, Mapk6, Mapkapk3, Mb, Mdm4-ps, Micall1, Mief2, Miga2, Mmrn1, Mrpl21, Psap, Nasp, NAT6, Nfs1,
Nipsnap2, Nnt, Nomo1, Notch1, Nr0b2, Ntaq1, Nudcd3, Nudt6, Oat, Pakap, Pam, Pcdhb17, Pcdhgb2, Pde1c, Pdha1, Pdk1, Pdrg1, Pebp1, Pf4, Phyh, Pink1, Pisd-ps2, Pkm, Pkp3, Pmepa1,
Pole4, Polr2m, Ppara, Ppp1cb, Ppp1r16a, Prdx3, Prss22, Pyurf, Ralgps2, Rcl1, Reep5, Rexo2, Rgs18, Rhoj, Rnf185, Rnf187, Rnf32, Rsrc1, Satb1, Sdha, Selenow, Serpinh1, Sh3bgr, Siah2, Slc1a5,
Slc25a24, Slc7a1, Slc7a4, Sned1, Sod2, Spcs2, Spg7, Spring1, Ssr3, St6galnac6, Sucla2, Suclg2, Sycp1, Syn1, Tafa2, Tfpi, Tfrc, Tle5, Tmco1, Tmtc4, Tnip3, Tox3, Trdc, Trim46, Trim47,
Trmt2b, Tspan3, Ubxn2a, Unk, Upf1, Uqcrfs1, Urm1, Usp42, Vdac1, Vegfb, Vps33b, Vps37b, Vwa7, Wfs1, Xbp1, Xirp2, Xlr3b, Ybx1, Zbtb7b, Zdhhc13, Zdhhc3, Zdhhc7, Zfp106, Zfp607b, Znrf1

Gene list: Dinucleotide Rexo2 Specificity Mitochondria GSE129707 1
Study: GSE129707
